# Oxaprozin_NCI-H1792

Organism: Homo sapiens
Source: Harmonizome dataset Tahoe Therapeutics Tahoe 100M Perturbation Atlas
Set type: drug perturbation
Association: gene-drug perturbation associations by differential expression of gene following drug perturbation
Measurement: gene expression by RNA-seq

Oxaprozin perturbation in NCI-H1792 cell line (Tahoe Therapeutics)

Increased expression (100):
- SDK1 (sidekick cell adhesion molecule 1)
- PCBP2 (poly(rC) binding protein 2)
- ITPR1 (inositol 1,4,5-trisphosphate receptor type 1)
- GRB10 (growth factor receptor bound protein 10)
- AKAP12 (A-kinase anchoring protein 12)
- UBA6 (ubiquitin like modifier activating enzyme 6)
- RBPJ (recombination signal binding protein for immunoglobulin kappa J region)
- MEF2A (myocyte enhancer factor 2A)
- KDM2A (lysine demethylase 2A)
- FAM13A (family with sequence similarity 13 member A)
- ESYT2 (extended synaptotagmin 2)
- USP34 (ubiquitin specific peptidase 34)
- NGLY1 (N-glycanase 1)
- SETD5 (SET domain containing 5)
- APBB2 (amyloid beta precursor protein binding family B member 2)
- AGAP1 (ArfGAP with GTPase domain, ankyrin repeat and PH domain 1)
- P4HA1 (prolyl 4-hydroxylase subunit alpha 1)
- DLG1 (discs large MAGUK scaffold protein 1)
- PLOD2 (procollagen-lysine,2-oxoglutarate 5-dioxygenase 2)
- IGFBP3 (insulin like growth factor binding protein 3)
- JARID2 (jumonji and AT-rich interaction domain containing 2)
- NFAT5 (nuclear factor of activated T cells 5)
- FN1 (fibronectin 1)
- UBR5 (ubiquitin protein ligase E3 component n-recognin 5)
- PRELID2 (PRELI domain containing 2)
- GPRC5A (G protein-coupled receptor class C group 5 member A)
- PDK3 (pyruvate dehydrogenase kinase 3)
- RAB6A (RAB6A, member RAS oncogene family)
- HELZ (helicase with zinc finger)
- WAC (WW domain containing adaptor with coiled-coil)
- DTNA (dystrobrevin alpha)
- FHIP1A (FHF complex subunit HOOK interacting protein 1A)
- MTSS1 (MTSS I-BAR domain containing 1)
- NAP1L1 (nucleosome assembly protein 1 like 1)
- RABGEF1 (RAB guanine nucleotide exchange factor 1)
- CNOT2 (CCR4-NOT transcription complex subunit 2)
- UBE2E2 (ubiquitin conjugating enzyme E2 E2)
- JMJD1C (jumonji domain containing 1C)
- KCNMA1 (potassium calcium-activated channel subfamily M alpha 1)
- ABTB2 (ankyrin repeat and BTB domain containing 2)
- CD109 (CD109 molecule)
- CAMK1D (calcium/calmodulin dependent protein kinase ID)
- TRIO (trio Rho guanine nucleotide exchange factor)
- XPO1 (exportin 1)
- SLC5A3 (solute carrier family 5 member 3)
- PGK1 (phosphoglycerate kinase 1)
- AP3S1 (adaptor related protein complex 3 subunit sigma 1)
- PARP8 (poly(ADP-ribose) polymerase family member 8)
- MYO1B (myosin IB)
- PPP2R2A (protein phosphatase 2 regulatory subunit Balpha)
- RAB8B (RAB8B, member RAS oncogene family)
- TTC3 (tetratricopeptide repeat domain 3)
- ITCH (itchy E3 ubiquitin protein ligase)
- ATP13A3 (ATPase 13A3)
- PIK3C2A (phosphatidylinositol-4-phosphate 3-kinase catalytic subunit type 2 alpha)
- PYGL (glycogen phosphorylase L)
- CHD1L (chromodomain helicase DNA binding protein 1 like)
- PIAS2 (protein inhibitor of activated STAT 2)
- PFKFB4 (6-phosphofructo-2-kinase/fructose-2,6-biphosphatase 4)
- PTK2 (protein tyrosine kinase 2)
- ATXN1 (ataxin 1)
- LRRFIP1 (LRR binding FLII interacting protein 1)
- HNRNPA1 (heterogeneous nuclear ribonucleoprotein A1)
- ADAM17 (ADAM metallopeptidase domain 17)
- STC1 (stanniocalcin 1)
- RICTOR (RPTOR independent companion of MTOR complex 2)
- INSIG2 (insulin induced gene 2)
- BIRC6 (baculoviral IAP repeat containing 6)
- GBE1 (1,4-alpha-glucan branching enzyme 1)
- NUP58 (nucleoporin 58)
- CA12 (carbonic anhydrase 12)
- TAS2R14 (taste 2 receptor member 14)
- PRRC2C (proline rich coiled-coil 2C)
- BNIP3L (BCL2 interacting protein 3 like)
- YEATS2 (YEATS domain containing 2)
- RNF145 (ring finger protein 145)
- ELL2 (elongation factor for RNA polymerase II 2)
- COL7A1 (collagen type VII alpha 1 chain)
- FBXO11 (F-box protein 11)
- SPAG9 (sperm associated antigen 9)
- ELP2 (elongator acetyltransferase complex subunit 2)
- ERO1A (endoplasmic reticulum oxidoreductase 1 alpha)
- KMT2C (lysine methyltransferase 2C)
- NHSL1 (NHS like 1)
- SNX9 (sorting nexin 9)
- ATP2C1 (ATPase secretory pathway Ca2+ transporting 1)
- SUCO (SUN domain containing ossification factor)
- SCD (stearoyl-CoA desaturase)
- MAP2K1 (mitogen-activated protein kinase kinase 1)
- PABPC1 (poly(A) binding protein cytoplasmic 1)
- ANKRD11 (ankyrin repeat domain 11)
- ZCCHC7 (zinc finger CCHC-type containing 7)
- EXT1 (exostosin glycosyltransferase 1)
- ABCA1 (ATP binding cassette subfamily A member 1)
- RUNX1 (RUNX family transcription factor 1)
- AGPAT5 (1-acylglycerol-3-phosphate O-acyltransferase 5)
- MAML3 (mastermind like transcriptional coactivator 3)
- PSMD14 (proteasome 26S subunit, non-ATPase 14)
- PDLIM5 (PDZ and LIM domain 5)
- SNX13 (sorting nexin 13)

Decreased expression (100):
- GAPDH (glyceraldehyde-3-phosphate dehydrogenase)
- VIM (vimentin)
- CD44 (CD44 molecule (IN blood group))
- CD55 (CD55 molecule (Cromer blood group))
- HSPA5 (heat shock protein family A (Hsp70) member 5)
- FNDC3B (fibronectin type III domain containing 3B)
- FTH1 (ferritin heavy chain 1)
- RPLP1 (ribosomal protein lateral stalk subunit P1)
- FTL (ferritin light chain)
- OSMR (oncostatin M receptor)
- SIPA1L1 (signal induced proliferation associated 1 like 1)
- RAB27B (RAB27B, member RAS oncogene family)
- IMMP2L (inner mitochondrial membrane peptidase subunit 2)
- TMSB10 (thymosin beta 10)
- HSP90B1 (heat shock protein 90 beta family member 1)
- COXFA4L3 (cytochrome c oxidase associated subunit FA4L3)
- NAMPT (nicotinamide phosphoribosyltransferase)
- NCOA7 (nuclear receptor coactivator 7)
- ANKRD28 (ankyrin repeat domain 28)
- KYNU (kynureninase)
- TBC1D5 (TBC1 domain family member 5)
- PITPNC1 (phosphatidylinositol transfer protein cytoplasmic 1)
- BPTF (bromodomain PHD finger transcription factor)
- GLCCI1 (glucocorticoid induced 1)
- SLC38A1 (solute carrier family 38 member 1)
- EFNA5 (ephrin A5)
- HDLBP (high density lipoprotein binding protein)
- RPL34 (ribosomal protein L34)
- CSGALNACT1 (chondroitin sulfate N-acetylgalactosaminyltransferase 1)
- RPL19 (ribosomal protein L19)
- ZBTB20 (zinc finger and BTB domain containing 20)
- AKAP9 (A-kinase anchoring protein 9)
- RPS19 (ribosomal protein S19)
- GRIK5 (glutamate ionotropic receptor kainate type subunit 5)
- TFPI (tissue factor pathway inhibitor)
- RPL23 (ribosomal protein L23)
- AOPEP (aminopeptidase O (putative))
- MEIS1 (Meis homeobox 1)
- RPL35A (ribosomal protein L35a)
- NTN4 (netrin 4)
- NRP1 (neuropilin 1)
- RPS21 (ribosomal protein S21)
- RPS8 (ribosomal protein S8)
- MT2A (metallothionein 2A)
- RPLP0 (ribosomal protein lateral stalk subunit P0)
- VDAC1 (voltage dependent anion channel 1)
- IER3 (immediate early response 3)
- DOCK4 (dedicator of cytokinesis 4)
- ETV6 (ETS variant transcription factor 6)
- RAD51B (RAD51 paralog B)
- CYP1B1 (cytochrome P450 family 1 subfamily B member 1)
- RPL12 (ribosomal protein L12)
- BASP1 (brain abundant membrane attached signal protein 1)
- SERPINE2 (serpin family E member 2)
- GNAS (GNAS complex locus)
- MYC (MYC proto-oncogene, bHLH transcription factor)
- SYNJ2 (synaptojanin 2)
- RPL32 (ribosomal protein L32)
- LAMA4 (laminin subunit alpha 4)
- ABL2 (ABL proto-oncogene 2, non-receptor tyrosine kinase)
- RPS27 (ribosomal protein S27)
- GPC6 (glypican 6)
- KIAA1217 (KIAA1217)
- MYO9A (myosin IXA)
- RPS24 (ribosomal protein S24)
- AHNAK (AHNAK nucleoprotein)
- DAAM1 (dishevelled associated activator of morphogenesis 1)
- TMSB4X (thymosin beta 4 X-linked)
- MBD5 (methyl-CpG binding domain protein 5)
- RPS6 (ribosomal protein S6)
- MAP1B (microtubule associated protein 1B)
- HEG1 (heart development protein with EGF like domains 1)
- KSR1 (kinase suppressor of ras 1)
- ZC3H12C (zinc finger CCCH-type containing 12C)
- ANKIB1 (ankyrin repeat and IBR domain containing 1)
- BLZF1 (basic leucine zipper nuclear factor 1)
- STXBP5 (syntaxin binding protein 5)
- SAMD9 (sterile alpha motif domain containing 9)
- STAT1 (signal transducer and activator of transcription 1)
- FRMD4A (FERM domain containing 4A)
- ZFP91 (ZFP91 zinc finger protein, atypical E3 ubiquitin ligase)
- SRGN (serglycin)
- PTPRK (protein tyrosine phosphatase receptor type K)
- PNRC1 (proline rich nuclear receptor coactivator 1)
- MAN2A1 (mannosidase alpha class 2A member 1)
- ACTG1 (actin gamma 1)
- NR3C1 (nuclear receptor subfamily 3 group C member 1)
- PHF14 (PHD finger protein 14)
- PAPPA (pappalysin 1)
- PCNX4 (pecanex 4)
- YME1L1 (YME1 like 1 ATPase)
- RPS5 (ribosomal protein S5)
- LGALS1 (galectin 1)
- RPLP2 (ribosomal protein lateral stalk subunit P2)
- IL1R1 (interleukin 1 receptor type 1)
- PARP14 (poly(ADP-ribose) polymerase family member 14)
- ATF6 (activating transcription factor 6)
- PID1 (phosphotyrosine interaction domain containing 1)
- LDHA (lactate dehydrogenase A)
- EGR1 (early growth response 1)
